Gene set: CRCGN015_MCF10A.WT.HP_24H:K01
Species: Homo sapiens
Database: Harmonizome dataset Carcinogenome Chemical Perturbation Carcinogenicity Signatures
Description: 2,4-dichlorophenol 99.3 um perturbation at 24 h in MCF10A.WT.HP (Carcinogenome)
Set type: small molecule perturbation
Association: gene-small molecule perturbation associations by differential expression of gene following small molecule perturbation
Measurement: gene expression by L1000 assay

Increased expression (62):
- MAMLD1 (mastermind like domain containing 1)
- SNAP25 (synaptosome associated protein 25)
- RPP38 (ribonuclease P/MRP subunit p38)
- STAP2 (signal transducing adaptor family member 2)
- KDM5D (lysine demethylase 5D)
- VGLL4 (vestigial like family member 4)
- EIF1AY (eukaryotic translation initiation factor 1A Y-linked)
- CHEK1 (checkpoint kinase 1)
- DDX3Y (DEAD-box helicase 3 Y-linked)
- COMP (cartilage oligomeric matrix protein)
- AGR2 (anterior gradient 2, protein disulphide isomerase family member)
- HLA-DRA (major histocompatibility complex, class II, DR alpha)
- KIN (Kin17 DNA and RNA binding protein)
- NLGN4Y (neuroligin 4 Y-linked)
- RIOK2 (RIO kinase 2)
- SV2C (synaptic vesicle glycoprotein 2C)
- USP9Y (ubiquitin specific peptidase 9 Y-linked)
- DROSHA (drosha ribonuclease III)
- CRTC3 (CREB regulated transcription coactivator 3)
- UBB (ubiquitin B)
- MINDY3 (MINDY lysine 48 deubiquitinase 3)
- ZNF280A (zinc finger protein 280A)
- AZIN2 (antizyme inhibitor 2)
- IL5 (interleukin 5)
- UTY (ubiquitously transcribed tetratricopeptide repeat containing, Y-linked)
- NANS (N-acetylneuraminate synthase)
- ZFY (zinc finger protein Y-linked)
- NELFA (negative elongation factor complex member A)
- SCRG1 (stimulator of chondrogenesis 1)
- LRRN3 (leucine rich repeat neuronal 3)
- CDC123 (cell division cycle 123)
- FER (FER tyrosine kinase)
- PTTG1 (PTTG1 regulator of sister chromatid separation, securin)
- IL2RA (interleukin 2 receptor subunit alpha)
- TRH (thyrotropin releasing hormone)
- TBXA2R (thromboxane A2 receptor)
- IL24 (interleukin 24)
- MCM10 (minichromosome maintenance 10 replication initiation factor)
- EIF3E (eukaryotic translation initiation factor 3 subunit E)
- FBLN5 (fibulin 5)
- OGFRL1 (opioid growth factor receptor like 1)
- SOCS5 (suppressor of cytokine signaling 5)
- MAGEC1 (MAGE family member C1)
- STMN2 (stathmin 2)
- MNAT1 (MNAT1 component of CDK activating kinase)
- CTNNAL1 (catenin alpha like 1)
- DNAAF2 (dynein axonemal assembly factor 2)
- PDIA5 (protein disulfide isomerase family A member 5)
- SMC6 (structural maintenance of chromosomes 6)
- TARS1 (threonyl-tRNA synthetase 1)
- UGP2 (UDP-glucose pyrophosphorylase 2)
- TATDN2 (TatD DNase domain containing 2)
- BMS1 (BMS1 ribosome biogenesis factor)
- TNFRSF1B (TNF receptor superfamily member 1B)
- VRK1 (VRK serine/threonine kinase 1)
- NSG2 (neuronal vesicle trafficking associated 2)
- IL13RA2 (interleukin 13 receptor subunit alpha 2)
- DNTTIP2 (deoxynucleotidyltransferase terminal interacting protein 2)
- RPH3A (rabphilin 3A)
- MLLT3 (MLLT3 super elongation complex subunit)
- PRPF18 (pre-mRNA processing factor 18)
- ADGRL3 (adhesion G protein-coupled receptor L3)

Decreased expression (36):
GDF15, ELAC2, HACD3, TIMP1, DNAJA3, MSMO1, CTNND1, SLC35F2, CA2, SMC1A, PIK3C2B, KDM5C, PNPLA4, RPA3, VMP1, LOC124905557, PHLDA3, SGK1, PUDP, HCK, FAM174B, S100A8, FASN, ELL3, NMRK2,
GPR137B, LOC122539214, USP9X, VCAM1, CD1C, TAC3, NFE2L1, CD207, SLC2A10, ZNF263, BCAS4
